interleukin-2_mouse_Cytotoxic T cell line_GDS3222_ligand:213
Mus musculus, Enrichr library Ligand Perturbations from GEO

Study: GDS3222
Set type: genes differentially expressed after treatment with a ligand
Resource: http://www.ncbi.nlm.nih.gov/geo/

Up-regulated or higher (405):
1200015M12Rik, Arln, Hpf1, 2700079J08Rik, Bmerb1, 3930401B19Rik, Aco2, Acot7, Acp3, Acsl5, Actb, Actr3b, Adam19, Afp, Ahcy, AI790276, Aimp2, Amd1, Ankrd37, Anp32b, Anxa8, Apex1, Aqp9, Arpc3, Atad3a,
Atp11b, Atp5f1d, Atp5mc3, Atp5me, Atp5mf, Atp5mk, Atp6ap2, Basp1, Batf3, BC031181, BC094435, Bcap29, Bms1, Bnip3, Brinp3, Bsg, Bud31, Bzw1, C1qbp, Cacybp, Calr, Casp8, Cbfb, Ccdc142, Ccnd2,
Ccng1, Cct2, Cct3, Cct5, Cct6a, Cct7, Cd48, Cd55, Cdk2ap1, Cdk6, Cdk8, Chchd1, Chchd4, Chsy1, Cisd1, Cisd3, Cish, Clnk, Clptm1l, Cmas, Cnbp, Cndp2, Coa3, Cops6, Cox17,
Cox6a1, Cox7a2, Creld2, Crisp1, Cse1l, Csn1s1, Csn2, Csn3, Cst7, Ctsz, Cyb5a, Cyba, Cycs, Cysltr1, Dad1, Ddit4, Degs1, Dhx15, Dis3, Dnajb11, Dnajc9, Dynll1, Dennd11, E430024C06RIK, Edem2,
Eef1e1, Eif1a, Eif2s1, Eif2s2, Eif3c, Eif3g, Eif4a1, Eif4a2, Eif4a3, Eif5, Eif5a, Eif6, Elovl4, Emg1, Emilin2, Emp3, Eno1b, Eomes, Erdr1x, Erh, Erp29, Errfi1, Fam20a, Fbl, Fbxo28,
Fen1, Fkbp1a, Fkbp2, Fth1, G3bp2, Gadd45g, Galnt1, Gcsh, Ghitm, Sap18b, Gm10293, Gm11847, Gm13363, GM19420, GM19558, Gm2710, Speer1h, Gm6788, Gm7334, Gnl3, Golga7, Gpd2, Gps1, Gpx8, Grpel1,
Hars1, Havcr2, Hax1, Hbegf, Hint1, H2ac23, Hk2, Hmgb1, Hnrnpab, Hnrnpf, Hnrnpu, Hopx, Hsd17b12, Hsp90aa1, Hsp90b1, Hspa5, Hspa8, Hspd1, Hspe1, Hsph1, Id2, Ier3, Ifitm2, Il23a, Il24,
Il2ra, Il2rb, Impdh2, Irf8, Itga6, Kcnmb2, Kpna2, Larp1, Lat, Lcp1, Ldha, Leprot, Lgals3, Lilrb4a, Llph, Lman1, LOC381765, LOC665506, Lrp12, Lrrc59, Lrrc8c, Lsm4, Lta, Ltb4r1, Lyar,
Magohb, Manf, Mat2a, Mcm2, Mcm4, Mcm5, Mcm6, Mcm7, Mdh2, Med28, Metrnl, Mgat2, Mien1, Mmadhc, Mob1a, Mogs, Morf4l2, Moxd2, Mrfap1, Mrpl12, Mrpl20, Mrto4, Mtap, Mthfd2, Mxi1,
Mybbp1a, Myc, Naf1, Nckap1, Ndufa13, Ndufa8, Ndufb3, Nfil3, Nfkb1, Nhp2, Nifk, Nkg7, Nop10, Nop56, Npm1, Nucleolin, Nudcd2, Nup35, Nup62, Oat, Oaz1-ps, Odc1, Osm, Ost4, Ostc,
Otof, Padi2, Paics, Pak1ip1, Pcna, Pdap1, Pdcd5, Pdia3, Pdia6, Pebp1, Pecam1, Pfdn4, Pfkp, Pfn1, Pgam1, Phb1, Phgdh, Pilrb1, Pim3, Pin1, Pkm, Pno1, Polr1d, Polr2k, Polr2l,
Pomp, Ppa1, Ppp1r3b, Prf1, Prkar1a, Prmt1, Prmt5, Procr, Psat1, Psma2, Psma3, Psma4, Psma5, Psma7, Psmb5, Psmb7, Psmd12, Psmd14, Psmd6, Pstpip1, Ptges3, Ptma, Qdpr, RAB1, Ran,
Ranbp1, Rars1, Rbbp7, Rbms1, Rbmxl1, Rexo2, Rfc3, Rgs18, Rheb, Rhoq, Rhox2a, Rhox5, Romo1, Rpia, Rpn1, Rpn2, Rps27l, Rras2, Rrm2, Rrs1, Rsl1d1, Sar1a, Sdhb, Sec11c, Sec23b,
Sec61g, Selenos, Septin9, Serinc1, Serp1, Set, Slc2a1, Slc35b1, Slc44a2, Slc7a1, Smyd2, Snrnp27, Snrpb, Snrpd2, Snu13, Spcs1, Spcs2, Spcs3, Srm, Srp14, Srp19, Srp54a, Srp9, Srsf2, Srsf5,
Srsf7, Srsf9, Ssr2, Ssr3, Ssrp1, Stk39, Stt3b, Sub1, Syngr2, Tcp1, Tent5a, Tes, Tfdp1, Tgfb1, Thy1, Timm10, Timm17a, Timm23, Timm8a1, Tipin, Tmed2, Tmed5, Tmed9, Tmem119, Tmem165,
Tmem176b, Tmem248, Tmx1, Tnfrsf11b, Tnfrsf18, Tnfrsf9, Tomm5, Tpi1, Tspan13, Tuba1b, Tuba4a, Tubb5, Tubb6, U2af1, Uqcrb, Uso1, Usp1, Usp39, Utp3, Utp4, Vcp, Vdac2, Vti1b, Wdr1, Wnk1,
Ybx3, Ywhah, Zbtb32, Znhit1, Znrf2

Down-regulated or lower (195):
Zfas1, 2410006H16Rik, 9630010G10Rik, Abracl, Acadl, Adcy7, Akr1a1, Anxa1, Arhgdib, Atp5pd, Atp6v0d1, AW112010, B2m, Btg1, Cd52, Cd53, Cfl1, Cnn2, Cnppd1, Coro1a, Cox4i1, Cox7a2l, Ctla2a, Ctla2b, Ctsd,
Ctsw, Dazap2, Dctn6, Dennd4c, Dsc2, Eef2, Eif1, Eif3e, Eif3f, Epsti1, Ero1a, Fasl, Fau, Fcgr3, Glrx, Rps18-ps6, Gm10268, Gm10335, Gm12191, Gm12508, Rpl37rt, Gm16409, Supt4b, Gm5526, Gm8225,
Gnai2, Gpsm3, Gpx4, Grina, Gstm1, Gyg1, Gzma, Gzmc, Gzmd, Gzmf, Gzmg, Gzmk, H2-L, H2-Q6, H2-Q7, H2-T23, Haus8, Hmgcs1, Hmgn2-ps1, Hp1bp3, Ifitm1, Ifitm3, Itgax, Itm2b, Jdp2,
Lax1, Lgals1, LOC100048552, LOC100503055, LOC630855, Lrp10, Ly6c1, Macroh2a1, Map1lc3b, Mknk2, Mt1, Mt2, Myo1g, Naca, Ncf4, Ndufa1, Ndufs2, Nherf1, Npc2, Nup210, Paip2, Pcbp2, Pde3b, Pglyrp1, Gpi1,
Plac8, Plcg2, Pld3, Plin2, Prr13, Ptpn22, Ptprc, Rac2, Rbl2, Rgs1, Rilpl2, Rnaset2b, Rpl10, Rpl10a, Rpl11, Rpl13, Rpl13a, Rpl14, Rpl17, Rpl18a, Rpl19, Rpl22, Rpl22l1, Rpl23a, Rpl26,
Rpl27, Rpl27a, Rpl28, Rpl3, Rpl32, Rpl34, Rpl35a, Rpl36, Rpl36a, Rpl37a, Rpl38, Rpl39, Rpl4, Rpl7, Rpl7a, Rplp0, Rplp1, Rplp2, Rps10, Rps11, Rps12, Rps12-ps24, Rps13, Rps15, Rps15a,
Rps16-ps2, Rps2, Rps20, Rps21, Rps23, Rps24, Rps27a, Rps27rt, Rps28, Rps29, Rps4x, Rps5, Rps6ka1, Rps9, Rpsa, S100a10, S100a11, S100a6, Saraf, Sash3, Sat1, Selenop, Sema4a, Serinc3, Sh3bgrl3,
Shisa5, Snrpe, Sqstm1, Stk17b, Sytl2, Tagln2, Tbc1d10c, Tbca, Tcl1b3, Tmem50a, Tmsb10, Tmsb15a, Tmsb4x, Tprg1l, Trp53inp1, Txnip, Uba52, Vasp, Vim, Ypel3
